Gene set: BRD-K91349888_arg-a1-22 BRD-K91349888_PC3_6.0_h_10.0_um
Species: Homo sapiens
Database: Harmonizome dataset LINCS L1000 CMAP Signatures of Differentially Expressed Genes for Small Molecules
Set type: small molecule perturbation
Association: gene-small molecule associations by differential expression of gene following small molecule perturbation
Measurement: gene expression by L1000 assay

Increased expression (10):
1060P11.3, CDKN1A, CXCL12, DNAJB1, HMOX1, HSPA6, HSPB1, HSPB8, HSPH1, SEL1L3

Decreased expression (3):
F13A1, NIBAN1, SFRP1
